Organism: Homo sapiens
Source: Harmonizome dataset Carcinogenome Chemical Perturbation Carcinogenicity Signatures
Set type: small molecule perturbation
Association: gene-small molecule perturbation associations by differential expression of gene following small molecule perturbation
Measurement: gene expression by L1000 assay

Increased expression (34):
HERC6, NOTCH1, SFTPB, MEST, SMARCD2, CHN1, CLPX, LCN2, MLLT11, CSK, CXCL2, GPER1, PNKP, RPL39L, ABCC5, MAPKAPK5, UBQLN2, TIMM22, BACE2, HMOX1, GSTZ1, AXIN1, DDX42, PRKCH, HLA-DMA,
LOC122526780, STXBP2, MAP7, FSD1, TSPAN6, MCUR1, DENND4B, FES, IFI30

Decreased expression (25):
- LDHD (lactate dehydrogenase D)
- HSD17B11 (hydroxysteroid 17-beta dehydrogenase 11)
- MAPK13 (mitogen-activated protein kinase 13)
- CDKN1B (cyclin dependent kinase inhibitor 1B)
- TLCD3A (TLC domain containing 3A)
- RAI14 (retinoic acid induced 14)
- PEG10 (paternally expressed 10)
- KDM3A (lysine demethylase 3A)
- SLC35F2 (solute carrier family 35 member F2)
- TARBP1 (tRNA guanosine 2 -O-methyltransferase TARBP1)
- CCNB2 (cyclin B2)
- SNX11 (sorting nexin 11)
- EDEM1 (ER degradation enhancing alpha-mannosidase like protein 1)
- CNDP2 (carnosine dipeptidase 2)
- CDC20 (cell division cycle 20)
- PCCB (propionyl-CoA carboxylase subunit beta)
- ITFG1 (integrin alpha FG-GAP repeat containing 1)
- CCDC86 (coiled-coil domain containing 86)
- DDIT4 (DNA damage inducible transcript 4)
- TLE1 (TLE family member 1, transcriptional corepressor)
- BLMH (bleomycin hydrolase)
- EIF5 (eukaryotic translation initiation factor 5)
- DNMT1 (DNA methyltransferase 1)
- HERPUD1 (homocysteine inducible ER protein with ubiquitin like domain 1)
- AKAP12 (A-kinase anchoring protein 12)

Set: CRCGN010_HEPG2_24H:A10
oxyquinoline 5.03 um perturbation at 24 h in HEPG2 (Carcinogenome)
